Organism: Homo sapiens
Source: Enrichr library LINCS L1000 Chem Pert
Set type: genes differentially expressed after treatment with a drug or compound
Resource: https://clue.io/

Up-regulated or higher (118):
- CSNK1G1 (casein kinase 1 gamma 1)
- PTPRA (protein tyrosine phosphatase receptor type A)
- RASA1 (RAS p21 protein activator 1)
- PPP1R7 (protein phosphatase 1 regulatory subunit 7)
- PLXNA1 (plexin A1)
- GUF1 (GTP binding elongation factor GUF1)
- MAGOHB (mago homolog B, exon junction complex subunit)
- ITCH (itchy E3 ubiquitin protein ligase)
- CAPNS1 (calpain small subunit 1)
- CALU (calumenin)
- PIP4K2A (phosphatidylinositol-5-phosphate 4-kinase type 2 alpha)
- FOXC2 (forkhead box C2)
- PWP1 (PWP1 homolog, endonuclein)
- CDKN1B (cyclin dependent kinase inhibitor 1B)
- UBQLN2 (ubiquilin 2)
- PPP1R14B (protein phosphatase 1 regulatory inhibitor subunit 14B)
- CLTB (clathrin light chain B)
- CPNE6 (copine 6)
- CDO1 (cysteine dioxygenase type 1)
- RTN3 (reticulon 3)
- AKIRIN2-AS1
- PLXDC1 (plexin domain containing 1)
- AKAP8L (A-kinase anchoring protein 8 like)
- CD4 (CD4 molecule)
- ITGB5 (integrin subunit beta 5)
- DMWD (DM1 locus, WD repeat containing)
- JAK1 (Janus kinase 1)
- ARHGAP15 (Rho GTPase activating protein 15)
- BMP15 (bone morphogenetic protein 15)
- EPOR (erythropoietin receptor)
- HNRNPUL2 (heterogeneous nuclear ribonucleoprotein U like 2)
- BMP7 (bone morphogenetic protein 7)
- CCKBR (cholecystokinin B receptor)
- C5 (complement C5)
- FUBP1 (far upstream element binding protein 1)
- PPFIBP2 (PPFIB scaffold protein 2)
- DUSP7 (dual specificity phosphatase 7)
- ARID1A (AT-rich interaction domain 1A)
- DLX5 (distal-less homeobox 5)
- FNBP1 (formin binding protein 1)
- SEC63 (SEC63 protein translocation regulator)
- CAD (carbamoyl-phosphate synthetase 2, aspartate transcarbamylase, and dihydroorotase)
- RASL10A (RAS like family 10 member A)
- CCDC91 (coiled-coil domain containing 91)
- ZDHHC11 (zDHHC palmitoyltransferase 11)
- LOC100508797
- COQ8A (coenzyme Q8A)
- C1orf35 (chromosome 1 open reading frame 35)
- CUL4B (cullin 4B)
- CCDC59 (coiled-coil domain containing 59)
- CLDN15 (claudin 15)
- CD55 (CD55 molecule (Cromer blood group))
- NPM1 (nucleophosmin 1)
- APRT (adenine phosphoribosyltransferase)
- DNAH3 (dynein axonemal heavy chain 3)
- GSAP (gamma-secretase activating protein)
- DICER1 (dicer 1, ribonuclease III)
- HUS1 (HUS1 checkpoint clamp component)
- PAGR1 (PAXIP1 associated glutamate rich protein 1)
- CAPN10 (calpain 10)
- CNOT8 (CCR4-NOT transcription complex subunit 8)
- PPIA (peptidylprolyl isomerase A)
- NFIB (nuclear factor I B)
- PRCP (prolylcarboxypeptidase)
- GRIK1 (glutamate ionotropic receptor kainate type subunit 1)
- DR1 (down-regulator of transcription 1)
- RNASEH2A (ribonuclease H2 subunit A)
- NTRK2 (neurotrophic receptor tyrosine kinase 2)
- ATP6V1G1 (ATPase H+ transporting V1 subunit G1)
- C6orf62 (chromosome 6 open reading frame 62)
- GABBR1 (gamma-aminobutyric acid type B receptor subunit 1)
- NPTN (neuroplastin)
- GAD2 (glutamate decarboxylase 2)
- CNOT3 (CCR4-NOT transcription complex subunit 3)
- C11orf71 (chromosome 11 open reading frame 71)
- ENTREP3 (endosomal transmembrane epsin interactor 3)
- DECR1 (2,4-dienoyl-CoA reductase 1)
- CDC42BPA (CDC42 binding protein kinase alpha)
- ERG (ETS transcription factor ERG)
- ERAP1 (endoplasmic reticulum aminopeptidase 1)
- HEMK1 (HemK methyltransferase 1, mitochondrial release factors N(5)-glutamine)
- NPRL3 (NPR3 like, GATOR1 complex subunit)
- ACTL8 (actin like 8)
- IGHM (immunoglobulin heavy constant mu)
- CEP85 (centrosomal protein 85)
- ZNF586 (zinc finger protein 586)
- PEA15 (proliferation and apoptosis adaptor protein 15)
- CORO1A (coronin 1A)
- IFI44L (interferon induced protein 44 like)
- TEP1 (telomerase associated protein 1)
- APOE (apolipoprotein E)
- HSPH1 (heat shock protein family H (Hsp110) member 1)
- CD44 (CD44 molecule (IN blood group))
- LEPR (leptin receptor)
- TLL2 (tolloid like 2)
- ARSD (arylsulfatase D)
- BICD2 (BICD cargo adaptor 2)
- BMP10 (bone morphogenetic protein 10)
- ABCC8 (ATP binding cassette subfamily C member 8)
- FAM131B (family with sequence similarity 131 member B)
- AMDHD2 (amidohydrolase domain containing 2)
- AHCYL2 (adenosylhomocysteinase like 2)
- NPHP4 (nephrocystin 4)
- LPCAT4 (lysophosphatidylcholine acyltransferase 4)
- IER3IP1 (immediate early response 3 interacting protein 1)
- CD58 (CD58 molecule)
- CFAP68 (cilia and flagella associated protein 68)
- OCEL1 (occludin/ELL domain containing 1)
- APOF (apolipoprotein F)
- AKR1A1 (aldo-keto reductase family 1 member A1)
- CPN2 (carboxypeptidase N subunit 2)
- CYP51A1 (cytochrome P450 family 51 subfamily A member 1)
- CASP6 (caspase 6)
- ETF1 (eukaryotic translation termination factor 1)
- RRN3 (RNA polymerase I transcription factor RRN3)
- RGS9 (regulator of G protein signaling 9)
- LINC00574 (long independently transcribed non-coding RNA 574)
- EGFR (epidermal growth factor receptor)

Down-regulated or lower (30):
- CCT8L2 (chaperonin containing TCP1 subunit 8 like 2)
- GNG5 (G protein subunit gamma 5)
- COX7C (cytochrome c oxidase subunit 7C)
- TLE6 (TLE family member 6, subcortical maternal complex member)
- ADGRE5 (adhesion G protein-coupled receptor E5)
- CCZ1 (CCZ1 vacuolar protein trafficking and biogenesis associated)
- CD163 (CD163 molecule)
- CDC14B (cell division cycle 14B)
- IGF2R (insulin like growth factor 2 receptor)
- ASMT (acetylserotonin O-methyltransferase)
- HNF4A (hepatocyte nuclear factor 4 alpha)
- FAM182B (family with sequence similarity 182 member B)
- DYNC1LI2 (dynein cytoplasmic 1 light intermediate chain 2)
- CNOT6 (CCR4-NOT transcription complex subunit 6)
- ATP2B1 (ATPase plasma membrane Ca2+ transporting 1)
- GABRA4 (gamma-aminobutyric acid type A receptor subunit alpha4)
- APOA1 (apolipoprotein A1)
- APMAP (adipocyte plasma membrane associated protein)
- FBXW10B (F-box and WD repeat domain containing 10B)
- ANKHD1 (ankyrin repeat and KH domain containing 1)
- IQGAP1 (IQ motif containing GTPase activating protein 1)
- ERLIN1 (ER lipid raft associated 1)
- BICC1 (BicC family RNA binding protein 1)
- EIF4G3 (eukaryotic translation initiation factor 4 gamma 3)
- NUDT7 (nudix hydrolase 7)
- PRKG1 (protein kinase cGMP-dependent 1)
- ERBB3 (erb-b2 receptor tyrosine kinase 3)
- INTS3 (integrator complex subunit 3)
- ADCY9 (adenylate cyclase 9)
- BMP1 (bone morphogenetic protein 1)

Set: CPC006 RMGI 6H-arachidonyl trifluoro-methyl ketone-80.0
